Set: Benzethonium Chloride-30 mg/kg in Corn Oil-Rat-Liver-3d
Species: Rattus norvegicus
Database: Enrichr library DrugMatrix
Set type: genes differentially expressed in rat or human cells and tissues after a compound
Resource: https://ntp.niehs.nih.gov/drugmatrix/

Up-regulated or higher (300):
A2m, Abca8a, Abhd2, Acad8, Acox2, Acss2, Adam10, Adamts1, Adh1c, Adora3, Aif1, Akap4, Akr1c14, Amacr, Apcs, Apoa5, Apoc1, Arf4, Arf5, Asgr1, Asic4, Aspg, Tat, Atf3, Banf1,
Bpnt1, Bri3, Bsg, Btg2, C13h1orf115, C1qa, C1qb, C1qc, C1s, C2, C3, C4bpa, C4bpb, Capn15, Capn6, Ccdc80, Ccl22, Ccl6, Cd302, Cd36, Cd53, Cd74, Cdip1, Cebpd, CES5,
Cfi, Chac1, Chst10, Clec4f, Clu, Cmpk1, Cnot8, Cnpy3, Col18a1, Col4a1, Copz1, Cp, Cpb2, Cpne8, Crb3, Csrp1, Ctsl, Ctss, Cxcl1, Cxxc5, Cyb5b, Cyp1b1, Cyp7a1, Dapk1, Dcn,
Ddhd1, Dgat2, Dnajc3, Dusp2, Dynll1, Ebp, Ebpl, Eci3, Eef1b2, Lbp, Emc3, Enpp3, Erp29, Esd, Ets2, F5, Faap24, Fam237a, Fgb, Fgfr2, Fkbp1a, Fmo5, Fndc3b, Fos, Fth1,
G0s2, G3bp2, Gabarap, Gadd45a, Galnt2, Gc, Gcgr, Gda, Ghdc, Glod5, Gne, Gnpnat1, Golga7, Grn, Gsap, Gtf2b, Havcr1, Hck, Herpud1, HIST1H4B, Hmga2, Hmox1, Hp, Hpn, Hsd17b6,
HSD3B, Hspa5, Hspa8, Ibsp, Icam1, Icam2, Il33, Inhbe, Isyna1, Itih4, Jak3, Jpt2, Jun, Junb, Kcna2, Pnp, Klkb1, Krcc1, Lamp1, Lcn2, Lgals3bp, LOC100910973, Lurap1l, Lyz2, Mag,
Manf, Marveld1, Mat1a, Mfsd2a, Mgat3, Mmp2, Mrps28, Mrps5, Mrps7, Msmo1, Mst1, Mtarc2, Myh9, Nek6, Net1, Nherf1, Ninj1, Nipsnap3a, Nlgn2, Nme2, Npc2, Nptxr, Nqo1, Nrbp2, Ntmt1,
Nudt4, Nupr1, Oaf, Orm1, Os9, P4hb, Pabir1, Pck1, Pcolce, Pcsk7, Pdia3, Pdia4, Pdia5, Pdk4, Pecr, Perp, Pgam1, Pgap6, Phb2, Pigr, Pitpnb, Plaat3, Plac8, Plbd1, Plbd2,
Plg, Plpp3, Popdc2, Ppp1r3c, Prkar2a, Psmb10, Psmd2, Pts, Rab17, Rab38, Raly, Rarres2, Rbm48, Rcl1, Retreg1, Rida, Rnaset2, Rnd2, Rnf130, Rps17, Rps3a, Rrp7a, RT1-Da, RT1-DMb, S100a4,
S100a9, S100b, Sar1b, Sars1, Sat2, Sc5d, Scn4a, Sdf2l1, Sds, Sec11a, Sec11c, Sec22b, Selenof, Selenop, Selenow, Sephs2, Serp1, Serpina10, Serpina11, Serpina3n, Serping1, Sert1, Sesn1, Skap2, Slc16a1,
Slc25a10, Slc25a25, Slc38a2, Slc38a3, Slc38a4, Slc40a1, Slc44a4, Slc46a1, Slpi, Smad5, Smim14, Smpd1, Snw1, Sod2, Srd5a1, Srd5a2, Ssr2, Stap2, Stat3, Sult1a1, SULT1C1, Sult1e1, Tacr1, Tars1, Tgm2,
Thada, Thbs4, Thnsl2, Tm4sf4, Tmed2, Tmed7, Tmem176a, Tmem256, Tnf, Tnfrsf9, Tprg1l, Trim3, Tsc22d1, Tspan12, Txn1, Tyrobp, Unc5a, Unc93b1, Upb1, Uso1, Vim, Vmp1, Vps51, Vtn, Zfp36

Down-regulated or lower (300):
Samm50, Proc, Rpl10, Cyp2f4, Ldhal1, RGD1565157, Shmt2, Csad, Acat1, Wbp1l, Tubb4b, Gclm, Ddc, Ang, Creg1, Mpc1, Insig2, C9, Ca3, Cyp3a23-3a1, Rps11, Eif5, Eef2, Ei24, Lias,
Isca2, Vkorc1, Kynu, Tent2, Decr1, LOC100125365, Use1, Pebp1, Acadm, Kank1, Abcc6, Glyatl2, Pttg1ip, Ehhadh, Adi1, Naxd, Tbca, Fetub, Mrps16, Fads2, Psmg1, Dhtkd1, Acox1, Rps6, Rpl10a,
Mrpl28, Fabp7, Tst, Arhgef19, Me1, Pold4, Ugp2, Ugt2b15, Ftcd, Urah, Mlycd, Cyp3a18, Gars1, Hsd17b10, Slc37a4, Sparc, Ndufa10l1, Psme4, Pmvk, Fasn, Pmpca, Gstm1, Gsta3, Fahd2a, Ndufv2, Serpina3c,
Cth, Cyp51, Cpq, Abcb11, Mgat4b, Adhfe1, Tmem14c, Slc2a2, Nrep, Nipsnap1, Pon1, Rbp1, Lipc, Parp16, Lamp2, Fmo1, Clpx, Baat, Acads, Hspe1, Msrb1, Psmb3, Ube2b, Haao, Crot,
Bola1, Cox7b, Gstt3, Apoa2, Tmem97, G6pc1, Btf3, Cyp2e1, Fbxw5, Ldha, Cela1, Retsat, Cyp2c6, Prph, Rpsa, Khk, Ndufa5, Ptgr1, Mif, Ephx1, Cd14, Aldh3a2, Uqcrc2, Macrod1, Ndufa3,
Serpina3m, Gamt, Gbe1, Uqcrh, Hmgn1, Tpt1, Psmb7, Acaa2, Ppa1, Secisbp2l, Prkd3, Psmc1, Cisd1, Osgin1, Cyp2a2, Usp14, Bckdhb, Mgmt, Cbs, Fbxo9, Gsta2, Irak1, Psmc4, Tfrc, Pah,
Acsl1, Stmn1, Akr7a3, Aox1, Hmg20b, Tmem205, Avpr1a, Mrpl16, Atp5mc2, Stbd1, Acadl, Atp5po, Sdhb, Rack1, Crem, Ndufb5, Enpp2, Auh, Reep6, Prdx4, Yipf1, Znrf1, Ahcy, Akr1a1, Ndufb7,
Nit1, Cox5a, Hrg, Hmgcs1, Tsku, Slc22a18, Psma4, Dhrs1, Nfe2l2, Mgst1, Canx, Snrnp25, Pgrmc1, Timm13, Mrpl18, Pyroxd2, Echdc1, Cyp1a2, Mrps25, Gnmt, Etfb, Slc22a1, Slc25a30, Acsl4, Rps19,
Srsf11, Gk, Rnls, Mdh2, Ndufb8, Cmbl, LOC302085, Dpp4, Rps10, Osbpl9, Tuba1b, Ugdh, Bkgd, Pfkfb1, Acaa1b, Slc25a3, RGD1564906, Cyb5a, Dcxr, Sigmar1, Cavin3, Ndufs7, Diaph1, Dpys, Spp2,
Dio1, Serpind1, Cyp4f6, Slc25a20, Grhpr, Rbis, Rab29, Rdh16, Hadh, Alb, Hacl1, Asgr2, Dab2ip, Atp5f1d, Cycs, Atp5f1c, Mrpl41, Prodh2, As3mt, Otc, Psma5, Psmc2, RGD1561181, Abcb6, Gclc,
Hadhb, Nme3, Notch2, Acadvl, Rpl39, Slco2b1, LOC120101643, Atp6v1c1, Atp5mc1, Slc10a1, Anpep, Gjb1, Trap1, Ephx2, Cdc50a, Rpl32, Fabp1, Hprt1, Prdx1, Acly, Sod1, Rpl12, Psme1, Fads1, Cyp2c11,
Rps20, Pemt, Stmp1, Hao2, Atp5mc3, Lhpp, Cdh1, Map2k5, Apoe, Itih3, Ces1c, Slc39a4, Slc66a2, Mrfap1, Rpl23, Alad, Gckr, Crym, Urod, Rnase4, Apoa1, Nsdhl, Amfr, Atp5pb
